Organism: Homo sapiens
Source: Enrichr library LINCS L1000 Chem Pert Consensus Sigs
Set type: genes differentially expressed after treatment with a drug or compound
Resource: https://maayanlab.cloud/sigcom-lincs/#/Download

Up-regulated or higher (248):
ACAA2 ADAMTS1 ADARB1 ADCK2 ADGRL2 ADH1B ADH5 ADH7 ADIPOQ AKR1C1 AKR1C2 ALCAM ALDH1A1 ALDH3A1 AMIGO2 APLP2 APOBEC3G APOL1 ARHGEF10L ASXL2 ATP10D ATP7A AUTS2 BACH2 BCAP31
BHLHE41 BLNK BNC2 C4BPA C7 CADM1 CALML3 CAST CBS CD19 CD40 CD8A CDH6 CELSR1 CFD CFI CHD7 CHEK1 CHRNA3 CHST15 CLCA2 CLIC2 CLU CNOT4 COBLL1
COL9A3 COMT CRYBG1 CSRP2 CST1 CSTA CX3CR1 CYB5A CYP4B1 DCLK1 DCLRE1C DEFB1 DHRS1 DHRS2 DICER1 DKK1 DLC1 DLK1 DPYSL2 DPYSL3 DYNC1I1 EDN1 EFEMP1 EFNA5 EGFL6
EGR2 EHD3 F3 FAM3C FAM53B FBXL12 FBXL7 FCRL2 FLRT3 FMO1 FOLR1 FRMD4B FSD1 FTSJ1 GNAS GPATCH8 GPX2 GREB1 GSTA1 GSTM3 GSTT1 GZMB HEATR1 HMGN3 HOXC6
HP HS3ST1 HSPA6 HSPA8 ID1 IFI16 IRAK1 ITPR1 ITSN2 KAZN KDM3B KIF20A KRT13 KRT18 KRT19 KRT5 KRT6A KRT7 L1CAM LAMA5 LAMB1 LAMP5 LCP1 LEF1 MAGEA1
MAGEA12 MAGEA3 MAGEA6 MAGEF1 MALL MAMLD1 MAOB MATN2 MCM10 MCM3AP MECOM MEIS1 MEIS2 MICALL1 MME MS4A1 MSANTD2 MSMB MUC16 MYBL1 NASP NCAM1 NCAPD3 NDNF NPRL2
NRIP1 NUP85 OBSL1 OGT OSBPL10 PARP2 PAX5 PBX3 PCP4 PDGFC PDZRN3 PEG10 PFN2 PIK3C2B PITRM1 PLCB4 PLEKHM1 PLIN1 PLK2 PLXNA1 PLXNB2 PLXND1 PPL PPP3CA PRAME
PRKAR2B PRKCI PRKD2 PRKD3 PSCA PSD3 PTGIS PTS PUF60 PUM3 RAB2A RFX5 RGS4 RIMS3 RIPK4 RNH1 RPL10 RPP38 RPS4Y1 RTN1 RTP4 S100A8 S100A9 SCEL SCGB1A1
SCGB2A1 SEC14L1 SEL1L3 SELENBP1 SEMA3C SFTPA2 SFTPC SGCE SH3TC1 SLC25A13 SLC2A1 SLPI SMC6 SMS SORBS2 SPR SPRR3 SRSF7 ST14 STAR STC1 STEAP3 STS TACSTD2 TARP
TATDN2 TBX2 TCF4 TCTA TENM3 TGM2 THBS2 TICAM1 TLE4 TP53I3 TPD52L1 TPGS2 UPK1B VLDLR VPREB3 WDR7 WNT5A ZBED5 ZDHHC13 ZEB2 ZNF512B ZNF532 ZNF652

Down-regulated or lower (243):
SLC39A14, IQGAP2, MAP1LC3B, CNIH1, SAMSN1, CD14, IL32, LGALS3, RAD23B, SELENOF, DNAJA3, NQO2, FYB1, RBM34, BID, NMRK1, SATB2, CD93, CLCA1, FADS2, SDC4, GOLM1, IL6R, DIO1, LRRFIP1,
OXA1L, METRN, GSTO1, MT1X, IRF7, ITM2C, SOD2, C5AR1, CLC, NINJ1, HLA-B, THY1, VWA5A, CHI3L2, CD52, CTNND1, COL21A1, NINJ2, BSG, EIF1AY, YWHAE, SLC22A3, GPX3, PTP4A1, GLRX,
CRK, IPCEF1, BCL11B, LST1, MACROD1, MT1H, SERPINF1, ISG15, SLC2A3, RETN, ANXA6, FADS1, SPINK4, MAST4, GJA1, FABP1, ARC, ANPEP, ASPN, DNAJB9, RPA3, CCNB1, NOSIP, ZDHHC4, ACOT9,
NDUFB5, HSD17B12, GAS1, LTBP3, FCGBP, HACD3, RGS1, CHMP4A, HSD11B2, SERPINB1, ISCU, CDC42, GABARAPL1, AREG, SERPINB9, MT1E, PIP5K1B, CYBRD1, CCL20, DDIT4, ZNF423, DAPK1, SOX9, GPX1, CD44,
BRD2, CXCL8, SCGB2A2, IFIT1, RETREG1, G3BP2, NSA2, TOMM20, CPVL, ITGAV, AZGP1, CCNB1IP1, CXCL14, HOXB6, RGS10, COBL, THBS4, MSMO1, CYP26B1, ATF3, GADD45B, PLPBP, TPP1, ITM2A, TMEM38B,
LY6H, HECA, CAV1, CCK, SLC1A1, BAALC, FOXO4, GOLT1B, PGAM1, SERPINA3, CRABP1, KLHL21, GALNT6, FLOT1, SPARCL1, COX7A1, INSR, RBM3, NPTX2, HSPA2, TNFAIP6, PKP1, OLFM1, ZNF91, AAMDC,
NKX2-2, CA4, ERBB4, PLEKHB1, RGCC, DAD1, FPR1, GREM1, CDCA4, ELOVL5, CTSK, PAK1, CSRP1, CRISPLD2, ZBTB16, GLA, ALOX5AP, CXCL3, ACSL3, PPP3CB, RNF5, MUC2, MT1G, CACNB2, HTRA1,
AOC1, CLNS1A, ZBTB18, EMP3, IGF2BP3, CREBL2, SPINK2, TF, COL3A1, PEG3, IL17RB, SCD, GFAP, FOXF1, RGS2, DSE, TIMP3, TOX3, GLG1, ZNF281, CALML4, NUDT11, MRPS16, RRAGD, IFI6,
TFF3, HPGDS, TREM1, BPHL, MERTK, DSP, LEFTY1, ARG1, CHI3L1, NELFE, LYRM4, MXI1, MMP3, PPP2R5E, VPS37B, POSTN, TENT5A, STXBP2, GPX4, MT1HL1, TRIM2, ERGIC2, SLC26A3, AKIRIN1, ACTN1,
ARHGEF6, ZG16, VIL1, HMGA1, ERG, ITGB2, TPM4, GPR183, POLE3, FAXDC2, NGRN, TNFRSF12A, GUK1, CA2, CXCL5, BCL2A1, ZMAT3, DSTN

Gene list: Lobendazole
